Gene set: tetrandrine
Species: Homo sapiens
Database: Harmonizome dataset LINCS L1000 CMAP Chemical Perturbation Consensus Signatures
Set type: small molecule perturbation
Association: gene-small molecule associations by differential expression of gene following small molecule perturbation
Measurement: gene expression by L1000 assay

Increased expression (3):
ALDOC INSIG1 ACAT2
